# APTO-253_BT-474

Organism: Homo sapiens
Source: Harmonizome dataset Tahoe Therapeutics Tahoe 100M Perturbation Atlas
Set type: drug perturbation
Association: gene-drug perturbation associations by differential expression of gene following drug perturbation
Measurement: gene expression by RNA-seq

APTO-253 perturbation in BT-474 cell line (Tahoe Therapeutics)

Increased expression (100):
- RPL23 (ribosomal protein L23)
- RPL19 (ribosomal protein L19)
- HSP90AA1 (heat shock protein 90 alpha family class A member 1)
- MT2A (metallothionein 2A)
- GAPDH (glyceraldehyde-3-phosphate dehydrogenase)
- FTH1 (ferritin heavy chain 1)
- YWHAB (tyrosine 3-monooxygenase/tryptophan 5-monooxygenase activation protein beta)
- TMSB10 (thymosin beta 10)
- SERPINA3 (serpin family A member 3)
- ASPH (aspartate beta-hydroxylase)
- S100A9 (S100 calcium binding protein A9)
- S100A8 (S100 calcium binding protein A8)
- SMYD3 (SET and MYND domain containing 3)
- LOC102724023 (glutamine amidotransferase class 1 domain containing 3B)
- CDK12 (cyclin dependent kinase 12)
- ABCC3 (ATP binding cassette subfamily C member 3)
- ERBB2 (erb-b2 receptor tyrosine kinase 2)
- RPS19 (ribosomal protein S19)
- PSMD3 (proteasome 26S subunit, non-ATPase 3)
- RIMS2 (regulating synaptic membrane exocytosis 2)
- AREG (amphiregulin)
- ANKRD12 (ankyrin repeat domain 12)
- FBXL20 (F-box and leucine rich repeat protein 20)
- RPLP1 (ribosomal protein lateral stalk subunit P1)
- PRRC2C (proline rich coiled-coil 2C)
- ADARB1 (adenosine deaminase RNA specific B1)
- ANKRD36C (ankyrin repeat domain 36C)
- TPT1 (tumor protein, translationally-controlled 1)
- TXNRD1 (thioredoxin reductase 1)
- ENO1 (enolase 1)
- RPL35A (ribosomal protein L35a)
- CALM1 (calmodulin 1)
- PTPRK (protein tyrosine phosphatase receptor type K)
- STAT1 (signal transducer and activator of transcription 1)
- S100A7 (S100 calcium binding protein A7)
- FNDC3A (fibronectin type III domain containing 3A)
- RPLP0 (ribosomal protein lateral stalk subunit P0)
- SRCIN1 (SRC kinase signaling inhibitor 1)
- UQCRB (ubiquinol-cytochrome c reductase binding protein)
- NEDD4L (NEDD4 like E3 ubiquitin protein ligase)
- LOC112694756 (uncharaterized LOC112694756)
- EEF2 (eukaryotic translation elongation factor 2)
- RPS29 (ribosomal protein S29)
- ITGA3 (integrin subunit alpha 3)
- MYL12B (myosin light chain 12B)
- RPS3 (ribosomal protein S3)
- SYTL2 (synaptotagmin like 2)
- LASP1 (LIM and SH3 protein 1)
- CCNI (cyclin I)
- SERPINB4 (serpin family B member 4)
- RPL37 (ribosomal protein L37)
- ATXN1 (ataxin 1)
- HLA-B (major histocompatibility complex, class I, B)
- IFI6 (interferon alpha inducible protein 6)
- RPL35 (ribosomal protein L35)
- PABPC1 (poly(A) binding protein cytoplasmic 1)
- RPL12 (ribosomal protein L12)
- S100A14 (S100 calcium binding protein A14)
- NTN4 (netrin 4)
- ANXA2 (annexin A2)
- RPL36 (ribosomal protein L36)
- PFDN4 (prefoldin subunit 4)
- CEMIP (cell migration inducing hyaluronidase 1)
- SLC38A1 (solute carrier family 38 member 1)
- THSD4 (thrombospondin type 1 domain containing 4)
- MYL12A (myosin light chain 12A)
- LMNA (lamin A/C)
- RPL8 (ribosomal protein L8)
- OSMR (oncostatin M receptor)
- FGB (fibrinogen beta chain)
- GLCCI1 (glucocorticoid induced 1)
- BPTF (bromodomain PHD finger transcription factor)
- MYL6 (myosin light chain 6)
- HLA-C (major histocompatibility complex, class I, C)
- GNAS (GNAS complex locus)
- INTS6 (integrator complex subunit 6)
- DYNLRB1 (dynein light chain roadblock-type 1)
- ACTG1 (actin gamma 1)
- PSMB3 (proteasome 20S subunit beta 3)
- BDP1 (BDP1 general transcription factor IIIB subunit)
- SERPINB3 (serpin family B member 3)
- RPL32 (ribosomal protein L32)
- S100P (S100 calcium binding protein P)
- IFIH1 (interferon induced with helicase C domain 1)
- TMTC2 (transmembrane O-mannosyltransferase targeting cadherins 2)
- ID1 (inhibitor of DNA binding 1)
- TRPS1 (transcriptional repressor GATA binding 1)
- TPI1 (triosephosphate isomerase 1)
- EIF5B (eukaryotic translation initiation factor 5B)
- CBX3 (chromobox 3)
- PFN1 (profilin 1)
- ADGRG6 (adhesion G protein-coupled receptor G6)
- MIEN1 (migration and invasion enhancer 1)
- PARP14 (poly(ADP-ribose) polymerase family member 14)
- NF1 (neurofibromin 1)
- NCOA7 (nuclear receptor coactivator 7)
- SERINC3 (serine incorporator 3)
- RPL5 (ribosomal protein L5)
- MARCKS (myristoylated alanine rich protein kinase C substrate)
- KLF6 (KLF transcription factor 6)

Decreased expression (100):
HMGCS1, TRPC4AP, ACACA, TMEM123, SCD, CLTC, ACSS2, ZMYND8, NAMPT, IGFBP5, GRB10, NCOA3, VCL, LARGE1, PTPRN2, GPCPD1, SRPK1, PRLR, ITCH, DSTN, ZC3H11A, SREBF2, FXR1, ECT2, FDPS,
ELOVL5, MYH9, MTSS1, TSC22D2, DTNA, UBA6, CANX, PDLIM5, HMGCR, MACF1, TBL1XR1, JMJD1C, ATP1B1, TOM1L1, DENND5A, ERRFI1, PBX1, MYO10, KDM7A, VAPA, TOP6BL, INPP4B, SPAG9, SMG1, PLEKHG4B,
G3BP2, BIRC3, RESF1, BZW1, PTPRJ, ZFP36L1, GOLGA4, ANLN, ZNF292, YEATS2, HNRNPU, KDM3A, CYP51A1, IPO7, MYO6, TCN1, TPM4, POLD3, GALNT3, HIF1A, FARP1, SEC23A, TCEA2, ADAM17, NDRG1,
VEGFA, WWC1, SHANK2, MARCHF6, CSE1L, PTPN2, SQSTM1, HOOK2, CFB, SUCO, PANK3, PDIA5, DHX15, NDUFV2, RNASE1, KIF16B, MSMO1, RREB1, HELZ, TARS1, GSK3B, SLC7A5, ZFC3H1, SEC31A, CD24
